Pantothenic-Acid
Homo sapiens, Enrichr library LINCS L1000 Chem Pert Consensus Sigs

Set type: genes differentially expressed after treatment with a drug or compound
Resource: https://maayanlab.cloud/sigcom-lincs/#/Download

Up-regulated or higher (250):
IER2, STAP1, SLIT2, LAP3, DLD, STUB1, ADAMDEC1, RND3, KMO, GNLY, ANKRD28, ABL1, PLEKHM1, HGS, SGCE, KLRK1, GZMH, CXCL9, PTGDS, HBP1, MYLK, CYBB, SETBP1, IDO1, GABRE,
PLPP2, KDM3A, OLFM4, ATP9A, SATB2, SRD5A1, SCGB2A2, TMOD1, SCN3A, APBB2, TMEM176B, PTPRG, SLC37A4, DYNLT3, OSBPL3, CA12, APOB, FOXD1, MRPS2, KLF10, NKG7, AHNAK2, DPYD, SYNM, TSPAN7,
RCAN2, FABP1, ITGA6, FHL1, WNT5A, CYP3A5, CD163, FABP7, NEBL, ROCK2, MMP7, FMO3, CHST15, SOX9, LTF, ADAM23, FERMT2, FZD5, ALDH1A2, PROM1, CRK, FSD1, SERPINB5, SFRP1, GBP2,
INPP5A, EHBP1, KRT15, ARHGEF10, PDE2A, HEY1, EHD3, PDGFRA, S100A9, LAMB1, CTSW, GNG11, SLPI, LAMA2, ZEB1, CEP57, SLC4A1, ATF4, MYO5C, PDZD2, ATP2A3, KLHDC3, GC, UBE2S, LAMA4,
FOXF1, CYB5R3, TAF7, EFEMP1, ZNF91, TRIM16, GABRP, GPI, SIK3, PTGER4, ITGB1BP1, SAA4, CASP7, GPM6A, C2CD5, CARMIL1, NOTCH2, F3, ADH1B, RETREG1, TSPAN12, ANKMY2, PEX11A, SOBP, ABCA1,
PRF1, CCR5, CSRP2, FBLN5, SVEP1, ITGAE, CD8A, PPP2R2B, PPL, NR2F2, GUCY1A1, ALDOB, GPM6B, HPCAL1, ADAMTS5, SLC1A3, BACH1, LLGL2, CCR1, TOX3, ASAP2, PFKL, GMDS, RNF130, NRCAM,
TCF7L2, PHKA1, GPC3, CYP2J2, DST, MGAM, MMP12, PRRX1, AUTS2, IKBKE, EXPH5, STC1, KLK11, NUP85, ITPRID2, AOX1, DEFA5, PODXL, SH3BP4, SPINK4, SPINK1, PAPSS2, MGLL, CD55, GZMA,
GLUL, DEPP1, COBLL1, RHOBTB3, NPTX1, TMEM158, ZNF586, PDK3, MAGEA1, KLK12, GEM, XK, MAFB, EIF5, ZNF266, COBL, PDZK1IP1, L1CAM, HMG20B, LRRC32, ANPEP, S100A8, KYNU, ARG1, MET,
ADM, FAM3C, HMGCS2, CASP4, YME1L1, MYBPC1, TNFSF10, DEFA6, CNPY3, PSAP, SLURP1, SRPX, CD14, SERPINA3, TPI1, ABR, PLCB1, TARBP1, REPIN1, FOXG1, TMEM259, SLCO4A1, MCTP1, JCHAIN, DMD,
SPRY2, GCH1, ACTG2, NR2F1, CSDE1, UAP1, MMP9, CPS1, LYST, GAL, VWA8, MEIS2, SHOX2, TNNC1, SLC1A1, TBXA2R, KIF20A, IGFBP2, SLC3A1, PTCH1, TGFBR2, EML1, CCL8, LAIR1, CHIC2

Down-regulated or lower (247):
A2M, ABCG2, ABHD6, ACAA1, ACAT2, ACVR1, ADAT1, ADGRL2, ADIRF, AHNAK, AKR1B1, ALCAM, ALOX15B, ANKRD11, ANXA1, ANXA6, AREG, ARFGEF1, ARMCX1, ARMCX2, ASPN, ATP8B1, BACE2, BCHE, BGN,
BHLHE41, CAMK2N1, CASP10, CCT6A, CD320, CD52, CD74, CDC42, CDH1, CDKN1B, CHD7, CHST1, CKS2, CLDN10, CLEC11A, CLIC2, COL10A1, COL16A1, COL2A1, COL4A5, COL5A2, COMP, CPE, CPPED1, CPQ,
CRABP1, CRABP2, CSGALNACT1, CSPP1, CTSG, CTSH, CTSZ, CYB5R2, CYP1B1, CYP4B1, CYTIP, CYTL1, DDX21, DDX42, DFFB, DHCR24, DIP2A, DLK1, DMBT1, DTX4, DUT, EDNRA, EFEMP2, EFNB2, EIF5B,
ENPP1, EREG, ESF1, F13A1, FAM110B, FGFR1, FGFR4, FKBP11, FN1, FST, FTH1, GJA1, GMFG, GOLGA8A, GPNMB, GPR183, GPX7, GREB1, GSTP1, HAUS2, HLA-DMA, HLA-DPA1, HLA-DQB1, HSPA8, ICAM4,
IFI27, IFI6, IFITM1, IFNGR1, IL11RA, IL27RA, IL6R, INSR, IQCK, IRF4, IRX5, ISG15, ISG20, ISLR, ITGAV, KAZN, KCNJ16, KCNN2, KIAA0753, KIF1A, KLF2, KLHL2, KPNA6, KRT7, LACTB2,
LAMP3, LAMP5, LANCL2, LRP8, LRRFIP1, LSM5, MAF, MAGED2, MALL, MAP7, MAST4, MATN3, MDK, MEIS1, METRN, MFAP2, MFAP5, MLH1, MOBP, MPO, MRC2, MRPL17, MRPL57, MRPS16, MRPS33,
MSMB, MXRA8, MYH10, NAA15, NAP1L2, NAP1L3, NDN, NDUFS8, NEFH, NINJ2, NINL, NKX2-1, NME1, NOVA1, NPIPB3, NR3C1, NR4A2, NSG1, NTS, NUDT9, NUFIP1, NUP43, NUP58, OLFML3, PCNA,
PCSK5, PDPK1, PEG3, PHACTR1, PHLDA2, PLP1, PLSCR3, PNMA8A, PON2, PPARG, PPFIBP1, PPP1R13B, QPRT, RASGRP3, RBP1, RCN2, RGS10, RHOF, RLN2, RNASE1, RNASE2, RNF125, RRS1, RSRC1, RUFY3,
RYBP, S100A6, SEC61G, SELENOP, SELL, SELPLG, SEMA6A, SETD6, SLC4A4, SLC67A1, SLC7A8, SLCO3A1, SNRPG, SPAG16, SPARC, SPRR1B, SRGN, SST, STAR, STEAP1, SULT1A2, TAF15, TBX3, TIAM1, TIMM22,
TM4SF1, TMEM223, TMEM243, TNFAIP3, TNFAIP8, TNNT1, TRAM1, TSPYL4, TSPYL5, UBE2E1, VPS35, WFDC2, WIF1, WSB1, WT1, YWHAB, ZC2HC1A, ZDHHC11, ZFPM2, ZMYM2, ZNF423, ZNF721
